Gene list: Minor Spliceosome Self-Amplifying Microcephaly GSE96616 1
Species: Mus musculus
Database: Enrichr library RNAseq Automatic GEO Signatures Mouse
Study: GSE96616
Set type: genes differentially expressed between conditions of a GEO RNA-seq study

Up-regulated or higher (250):
1600029O15Rik, 2300009A05Rik, 2310034G01Rik, 2610005L07Rik, 2610524H06Rik, 4921509O09Rik, 4930431P19Rik, 4933406P04Rik, 9430015G10Rik, A130006I12Rik, A230052G05Rik, A730071L15Rik, A930033H14Rik, Abcb1b, AC109138.1, Acaa1b, Acad11, Ackr4, Aen, Ahnak2, AI854703, Akap19, Aldh3b1, Alg3, Alox5,
Ano3, Arap2, Arsb, As3mt, Ascl4, Atg9b, Atp6v1g2, AW011738, B230217C12Rik, B330016D10Rik, Baiap2, Bax, Bbc3, BC025920, Begain, C3ar1, Cacna2d1, Cpb2, Carns1, Cbln1, Ccdc73, Ccl21d, Ccng1, Cd68, Cdh7,
Cdk15, Cdkn1a, Celf4, Cenatac, Cerkl, Cgref1, Chn2, Ckap2, Ckmt1, Clcn2, Clec11a, Clvs1, Cnep1r1, Cnga1, Cox6b2, Cpped1, Cpt1c, Cryba4, Csf1, Cyp26b1, D130007C19Rik, Dcaf4, Ddhd1, Ddias, Ddit3,
Ddit4l, Dglucy, Dhx57, Dmxl2, Ebi3, Eda2r, Ephx1, Ephx3, Ermard, Exoc4, Fam124a, Fgfbp3, Ganc, Gap43, Gcm1, Gldn, Gm10557, Gm12783, Gm14917, Gm20695, Gm21092, Gm26596, GM29106, Gm4962, Gm6092,
Gm6345, Gm9958, Gne, Gpr45, Gpr65, Gpr75, Gria4, Grina, Gtse1, H2ac23, H2aj, H2bc21, Hal, Havcr2, Hectd2, Hmgcll1, Hpcal1, Htr5b, Ier3, Igsf11, Il10ra, Il18bp, Il21r, Inka2, Irf6,
Isg20, Kcnab1, Kcne5, Kidins220, Kifc5b, Klhl1, Klhl26, Lif, Lilrb4a, Lmbr1l, Lmo3, Lrrfip1, Lrrn3, Mab21l3, Mafk, Map3k20, Mapk8, Mapkapk3, Mbd2, Med23, Mllt11, Mpeg1, Mrip-ps, Ms4a6c, Msantd1,
Mttp, Muc15, Mylk4, Naalad2, Nabp2, Nckap5, Ntm, Nxpe4, P2ry13, Pabpc5, Pagr1a, Pak5, Pcdh9, Pcsk1, Pde11a, Pde1c, Pex39, Pfkp, Phex, Phlda3, Pierce1, Plau, Plcxd2, Plk2, Pmaip1,
Ppef1, Ppfia2, Ppp1r10, Prr15l, Prrg2, Prune2, Psrc1, Ptgdr2, Ptprc, Rad51ap2, Rap2b, Relch, Rgs9bp, Rhbdf2, Rhox8, Rimbp2, Rnf223, Rnf225, RP23-74O12.8, RP24-502D8.3, RP24-560O24.2, Rs1, Rtl8b, Rtn1, Runx1,
Rwdd3, Scg2, Scn3b, Sec14l5, Sesn2, Spp1, Slc15a3, Slc17a6, Slc19a2, Slc27a3, Slc2a9, Slc5a12, Smoc2, Snrnp200, Snrnp48, Sp6, Spag1, Stkld1, Stpg2, Sult2b1, Susd6, Syt5, Tap1, Tcea3, Polk,
Tex22, Ticam2, Tincr, Tlr13, Tmem161b, Tmem229a, Tmem266, Tnik, Top6bl, Trafd1, Trim5, Trim7, Trp53inp1, Trpv6, Tvp23a, Usp17la, Vit, Vmac, Vmn1r-ps128, Vmn1r65, Vmn2r-ps114, Zbtb32, Zbtb7b, Zdhhc13, Zfp365

Down-regulated or lower (250):
4931414P19Rik, 5730455P16Rik, 9430038I01Rik, A430005L14Rik, Abhd17b, Actr10, Adamts9, Akr7a5, Alg12, Angptl6, Ap4s1, Arl2, Atp5mj, AW554918, B230219D22Rik, Babam1, BC055324, Braf, Brf1, C87436, Ccdc38, Ccdc43, Ccl21f, Ccne2, Ccno,
Cdc20b, Cdk9, Cebpzos, Cenpa, Cenpp, Cfap43, Cfap52, Cfap69, Cggbp1, Chmp1b2, Ciao2b, Cmpk1, Cnih4, Coa3, Commd1, Coprs, Cryzl1, Csad, Dbr1, Dcaf12l1, Dcp2, Dctpp1, Dhcr24, Dap3, Dr1,
Drc3, Drg2, Dtymk, Dusp16, Dut, E2f4, E2f5, Efhb, Efhc2, Eif3i, Eif3j1, Emc8, Eml1, Epop, Etaa1, Exoc3l2, Fdps, Fig4, Foxj1, Gatd3a, Gca, Gcat, Gdf5, Ggh, Glrb,
Gm10053, Gm10182, Gm10288, Gm14434, Gm15421, Gm38356, GM42641, GM42742, Gm7666, GM9747, Gpaa1, Gpn1, Gpr156, Gsdme, Gtf2a1, H2ac11, H2ac18, H2ac20, H2ac6, H2ac7, H2ac8, H2az1, H2bc18, H2bc3, H3c7,
H4c18, H4c3, Hars2, Haus2, Haus6, Hmbs, Hmgcl, Iah1, Idi1-ps1, Ift122, Ift70a1, Ift70b, Immp1l, Ing5, Iqub, Kif27, Kif9, Kifap3, Lage3, Tgs1, Lmbr1, Lpar2, Lsm5, Lysmd2, Lztr1,
Magt1, Mapk11, Mapk14, Mcidas, Med14, Med22, Mios, Mlf1, Mrpl33, Mrpl40, Mtg1, Mxd3, Naa50, Ndufaf7, Ndufb6, Ninl, Nr1d2, Nr2c2ap, Nudt1, Nudt14, Nup160, Nup205, Nup210, Nxt1, Ocrl,
Oxct1, Pcgf5, Pcid2, Pck2, Pde6d, Pdf, Pdpk1, Pex16, Pex7, Pfdn5, Pgghg, Phb2, Phyh, Pigb, Pip4p2, Pla2g4b, Plcb3, Plekhh3, Pms1, Polr2e, Polr2h, Polr2k, Polr3c, Polr3h, Pphln1,
Ppp2r2d, Prag1, Prdx4, Prmt3, Prr5l, Pwwp3a, Rabggta, Raf1, Ranbp17, Rapgef1, Rbl1, Rce1, Rcl1, Rfc5, Rnaseh2a, Rnf121, Rnf220, Rpl22l1, Sdc1, Shisa8, Shmt2, Skil, Slc12a6, Slc16a10, Slc25a14,
Slc25a15, Sms, Sms-ps, Snrpe, Sox13, Spc24, Spcs3, Spin1, Sptssa, Ssr3, Ssu72, Stard4, Suz12, Taf5l, Tbc1d32, Tctn3, Tigd3, Tk1, Tm2d1, Tmem107, Tmem121, Tmem263, Trappc2l, Trpm3, Trub2,
Tusc3, Txnrd2, Ube3d, Ubn1, Ubxn7, Ufm1, Usp10, Usp14, Usp21, Vbp1, Vkorc1l1, Vps16, Wdpcp, Wdr4, Wdr41, Wdr90, Wls, Wnt5b, Xiap, Rad51, Xrcc5, Yipf4, Zc3hc1, Zcchc8, Zpr1
